BRD-K35133769_-666_A375_6.0_h_10.0_um
Homo sapiens, Harmonizome dataset LINCS L1000 CMAP Signatures of Differentially Expressed Genes for Small Molecules

Set type: small molecule perturbation
Association: gene-small molecule associations by differential expression of gene following small molecule perturbation
Measurement: gene expression by L1000 assay

Increased expression (20):
SULF1, HLA-DQA1, SORBS2, ZBTB18, LMO3, PTK2, S100A9, GPRC5B, SH3BGRL, TRIM22, GLUL, SYT1, AUTS2, TPD52L1, S100A8, COL11A1, TRIM2, UBQLN2, FBLN1, MYH11

Decreased expression (28):
- 1060P11.3
- ADGRG2 (adhesion G protein-coupled receptor G2)
- AKR1B10 (aldo-keto reductase family 1 member B10)
- ALCAM (activated leukocyte cell adhesion molecule)
- ALDH1A3 (aldehyde dehydrogenase 1 family member A3)
- CEMIP2 (cell migration inducing hyaluronidase 2)
- CXCL8 (C-X-C motif chemokine ligand 8)
- CYP1B1 (cytochrome P450 family 1 subfamily B member 1)
- DDX17 (DEAD-box helicase 17)
- DHRS2 (dehydrogenase/reductase 2)
- EFNB2 (ephrin B2)
- FABP5 (fatty acid binding protein 5)
- KRT14 (keratin 14)
- KRT17 (keratin 17)
- LAMP1 (lysosome associated membrane protein 1)
- MIA (MIA SH3 domain containing)
- MRPS16 (mitochondrial ribosomal protein S16)
- NOLC1 (nucleolar and coiled-body phosphoprotein 1)
- PXDN (peroxidasin)
- SERPINB5 (serpin family B member 5)
- SERPINE2 (serpin family E member 2)
- TFF1 (trefoil factor 1)
- TFF3 (trefoil factor 3)
- TIPARP (TCDD inducible poly(ADP-ribose) polymerase)
- TNPO1 (transportin 1)
- TRAPPC3 (trafficking protein particle complex subunit 3)
- TSPAN3 (tetraspanin 3)
- UBE2A (ubiquitin conjugating enzyme E2 A)
